Fluvoxamine (maleate)_C32
Homo sapiens, Harmonizome dataset Tahoe Therapeutics Tahoe 100M Perturbation Atlas

Fluvoxamine (maleate) perturbation in C32 cell line (Tahoe Therapeutics)

Set type: drug perturbation
Association: gene-drug perturbation associations by differential expression of gene following drug perturbation
Measurement: gene expression by RNA-seq

Increased expression (100):
- IGFBP3 (insulin like growth factor binding protein 3)
- IGFBP5 (insulin like growth factor binding protein 5)
- NLGN1 (neuroligin 1)
- AKAP12 (A-kinase anchoring protein 12)
- MDGA2 (MAM domain containing glycosylphosphatidylinositol anchor 2)
- ASPH (aspartate beta-hydroxylase)
- HSP90B1 (heat shock protein 90 beta family member 1)
- MAGI2 (membrane associated guanylate kinase, WW and PDZ domain containing 2)
- HSP90AB1 (heat shock protein 90 alpha family class B member 1)
- GPC6 (glypican 6)
- HIVEP3 (HIVEP zinc finger 3)
- HSP90AA1 (heat shock protein 90 alpha family class A member 1)
- ENO1 (enolase 1)
- PITPNC1 (phosphatidylinositol transfer protein cytoplasmic 1)
- SFTPA2 (surfactant protein A2)
- GBE1 (1,4-alpha-glucan branching enzyme 1)
- PLOD2 (procollagen-lysine,2-oxoglutarate 5-dioxygenase 2)
- TIMP3 (TIMP metallopeptidase inhibitor 3)
- SETBP1 (SET binding protein 1)
- CTTNBP2 (cortactin binding protein 2)
- CALU (calumenin)
- ITPR1 (inositol 1,4,5-trisphosphate receptor type 1)
- PRELID2 (PRELI domain containing 2)
- FMNL2 (formin like 2)
- PDIA4 (protein disulfide isomerase family A member 4)
- HILPDA (hypoxia inducible lipid droplet associated)
- VGF (VGF nerve growth factor inducible)
- KTN1 (kinectin 1)
- RNASE12 (ribonuclease A family member 12 (inactive))
- VIM (vimentin)
- BACE2 (beta-secretase 2)
- ATXN1 (ataxin 1)
- YWHAG (tyrosine 3-monooxygenase/tryptophan 5-monooxygenase activation protein gamma)
- ZMIZ1 (zinc finger MIZ-type containing 1)
- ABTB2 (ankyrin repeat and BTB domain containing 2)
- PCDH7 (protocadherin 7)
- CALR (calreticulin)
- SPTBN1 (spectrin beta, non-erythrocytic 1)
- EEF2 (eukaryotic translation elongation factor 2)
- ZNF638 (zinc finger protein 638)
- GALNT18 (polypeptide N-acetylgalactosaminyltransferase 18)
- UBASH3B (ubiquitin associated and SH3 domain containing B)
- MAML3 (mastermind like transcriptional coactivator 3)
- PARVB (parvin beta)
- PPFIA4 (PPFI scaffold protein A4)
- RRBP1 (ribosome binding protein 1)
- CENPF (centromere protein F)
- APLP2 (amyloid beta precursor like protein 2)
- VEGFA (vascular endothelial growth factor A)
- HIVEP2 (HIVEP zinc finger 2)
- PLIN2 (perilipin 2)
- MACF1 (microtubule actin crosslinking factor 1)
- KHDRBS3 (KH RNA binding domain containing, signal transduction associated 3)
- CANX (calnexin)
- IMMP2L (inner mitochondrial membrane peptidase subunit 2)
- LGALS3 (galectin 3)
- KIRREL1 (kirre like nephrin family adhesion molecule 1)
- SRRM2 (serine/arginine repetitive matrix 2)
- UAP1 (UDP-N-acetylglucosamine pyrophosphorylase 1)
- MSN (moesin)
- CTBP2 (C-terminal binding protein 2)
- TBC1D22A (TBC1 domain family member 22A)
- ZNF704 (zinc finger protein 704)
- FTH1 (ferritin heavy chain 1)
- ADM (adrenomedullin)
- BRD2 (bromodomain containing 2)
- ZSWIM6 (zinc finger SWIM-type containing 6)
- ATP2B4 (ATPase plasma membrane Ca2+ transporting 4)
- ATP1A4 (ATPase Na+/K+ transporting subunit alpha 4)
- SOX10 (SRY-box transcription factor 10)
- PTPRM (protein tyrosine phosphatase receptor type M)
- DYNC1H1 (dynein cytoplasmic 1 heavy chain 1)
- B2M (beta-2-microglobulin)
- ACTN1 (actinin alpha 1)
- ENO2 (enolase 2)
- MYH9 (myosin heavy chain 9)
- PPFIBP1 (PPFIB scaffold protein 1)
- SAMD4A (sterile alpha motif domain containing 4A)
- PTMS (parathymosin)
- SMG1 (SMG1 nonsense mediated mRNA decay associated PI3K related kinase)
- LARGE1 (LARGE xylosyl- and glucuronyltransferase 1)
- ANKRD36 (ankyrin repeat domain 36)
- MT2A (metallothionein 2A)
- ZYX (zyxin)
- BNIP3 (BCL2 interacting protein 3)
- EFR3B (EFR3 homolog B)
- PTPRF (protein tyrosine phosphatase receptor type F)
- CD109 (CD109 molecule)
- PPP1R15A (protein phosphatase 1 regulatory subunit 15A)
- RAD51B (RAD51 paralog B)
- TPR (translocated promoter region, nuclear basket protein)
- NFE2L1 (NFE2 like bZIP transcription factor 1)
- FLNA (filamin A)
- NAV1 (neuron navigator 1)
- PCBP2 (poly(rC) binding protein 2)
- NPM1 (nucleophosmin 1)
- MEF2A (myocyte enhancer factor 2A)
- P4HB (prolyl 4-hydroxylase subunit beta)
- COPA (coat protein complex I subunit alpha)
- CEMIP2 (cell migration inducing hyaluronidase 2)

Decreased expression (100):
- GAPDH (glyceraldehyde-3-phosphate dehydrogenase)
- FN1 (fibronectin 1)
- ERO1A (endoplasmic reticulum oxidoreductase 1 alpha)
- CDC73 (cell division cycle 73)
- MKLN1 (muskelin 1)
- FMN1 (formin 1)
- SERPINE2 (serpin family E member 2)
- HMCN1 (hemicentin 1)
- UBE2H (ubiquitin conjugating enzyme E2 H)
- SRPK2 (SRSF protein kinase 2)
- HIF1A (hypoxia inducible factor 1 subunit alpha)
- KMT2E (lysine methyltransferase 2E (inactive))
- LOC112694756 (uncharaterized LOC112694756)
- TMEM123 (transmembrane protein 123)
- PTPN12 (protein tyrosine phosphatase non-receptor type 12)
- RNF145 (ring finger protein 145)
- PABPC1 (poly(A) binding protein cytoplasmic 1)
- NAMPT (nicotinamide phosphoribosyltransferase)
- EPS8 (EGFR pathway substrate 8, signaling adaptor)
- COL19A1 (collagen type XIX alpha 1 chain)
- A2M (alpha-2-macroglobulin)
- IFI16 (interferon gamma inducible protein 16)
- MDM2 (MDM2 proto-oncogene)
- SLC25A36 (solute carrier family 25 member 36)
- DCT (dopachrome tautomerase)
- ACTG1 (actin gamma 1)
- PAN3 (poly(A) specific ribonuclease subunit PAN3)
- GDF15 (growth differentiation factor 15)
- IER3 (immediate early response 3)
- RHEB (Ras homolog, mTORC1 binding)
- CPEB2 (cytoplasmic polyadenylation element binding protein 2)
- TNNC1 (troponin C1, slow skeletal and cardiac type)
- COG5 (component of oligomeric golgi complex 5)
- NPC1 (NPC intracellular cholesterol transporter 1)
- SBF2 (SET binding factor 2)
- ANKRD28 (ankyrin repeat domain 28)
- RBM33 (RNA binding motif protein 33)
- NCOA7 (nuclear receptor coactivator 7)
- TPD52 (tumor protein D52)
- MAP3K2 (mitogen-activated protein kinase kinase kinase 2)
- FOXJ3 (forkhead box J3)
- ARL6IP1 (ARL6 interacting reticulophagy regulator 1)
- ICAM1 (intercellular adhesion molecule 1)
- WDR45B (WD repeat domain 45B)
- PTCHD4 (patched domain containing 4)
- INPP5F (inositol polyphosphate-5-phosphatase F)
- NHSL1 (NHS like 1)
- PLCB1 (phospholipase C beta 1)
- RLF (RLF zinc finger)
- ZNF292 (zinc finger protein 292)
- ADNP (activity dependent neuroprotector homeobox)
- NEK7 (NIMA related kinase 7)
- RICTOR (RPTOR independent companion of MTOR complex 2)
- ARFGEF2 (ARF guanine nucleotide exchange factor 2)
- BRAF (B-Raf proto-oncogene, serine/threonine kinase)
- HELZ (helicase with zinc finger)
- HBP1 (HMG-box transcription factor 1)
- NPEPPS (aminopeptidase puromycin sensitive)
- USP3 (ubiquitin specific peptidase 3)
- RPLP0 (ribosomal protein lateral stalk subunit P0)
- RAD21 (RAD21 cohesin complex component)
- DCBLD2 (discoidin, CUB and LCCL domain containing 2)
- CHSY1 (chondroitin sulfate synthase 1)
- GNAS (GNAS complex locus)
- RAP1B (RAP1B, member of RAS oncogene family)
- LUC7L2 (LUC7 like 2, pre-mRNA splicing factor)
- HSPA5 (heat shock protein family A (Hsp70) member 5)
- AHCYL2 (adenosylhomocysteinase like 2)
- CAPZA2 (capping actin protein of muscle Z-line subunit alpha 2)
- STRN3 (striatin 3)
- ITFG1 (integrin alpha FG-GAP repeat containing 1)
- PDE4D (phosphodiesterase 4D)
- RTN4 (reticulon 4)
- RBMS3 (RNA binding motif single stranded interacting protein 3)
- MRTFA (myocardin related transcription factor A)
- SEC24B (SEC24 homolog B, COPII component)
- FRMD5 (FERM domain containing 5)
- DMD (dystrophin)
- B4GALT5 (beta-1,4-galactosyltransferase 5)
- WSB1 (WD repeat and SOCS box containing 1)
- MITF (melanocyte inducing transcription factor)
- EGLN1 (egl-9 family hypoxia inducible factor 1)
- SYPL1 (synaptophysin like 1)
- RPS6KA3 (ribosomal protein S6 kinase A3)
- MARCHF6 (membrane associated ring-CH-type finger 6)
- CNOT2 (CCR4-NOT transcription complex subunit 2)
- PTTG1IP (PTTG1 interacting protein)
- NDRG1 (N-myc downstream regulated 1)
- BAIAP2L1 (BAR/IMD domain containing adaptor protein 2 like 1)
- PUM2 (pumilio RNA binding family member 2)
- PI15 (peptidase inhibitor 15)
- RAB7A (RAB7A, member RAS oncogene family)
- KLHDC10 (kelch domain containing 10)
- TNPO3 (transportin 3)
- EGLN3 (egl-9 family hypoxia inducible factor 3)
- TBL1XR1 (TBL1X/Y related 1)
- ZFAND6 (zinc finger AN1-type containing 6)
- REV3L (REV3 like, DNA directed polymerase zeta catalytic subunit)
- EHBP1 (EH domain binding protein 1)
- UBE2D3 (ubiquitin conjugating enzyme E2 D3)
